Gene list: RPS6
Organism: Homo sapiens
Source: Harmonizome dataset LINCS L1000 CMAP CRISPR Knockout Consensus Signatures
Set type: gene perturbation
Association: gene-gene associations by differential expression of gene A following perturbation of gene B
Measurement: gene expression by L1000 assay
ribosomal protein S6. Ribosomes, the organelles that catalyze protein synthesis, consist of a small 40S subunit and a large 60S subunit. Together these subunits are composed of 4 RNA species and approximately 80 structurally distinct proteins. This gene encodes a cytoplasmic ribosomal protein that is a component of the 40S subunit. The protein belongs to the S6E family of ribosomal proteins. It is the major substrate of protein kinases in the ribosome, with subsets of five C-terminal serine residues phosphorylated by different protein kinases. Phosphorylation is induced by a wide range of stimuli, including growth factors, tumor-promoting agents, and mitogens. Dephosphorylation occurs at growth arrest. The protein may contribute to the control of cell growth and proliferation through the selective translation of particular classes of mRNA. As is typical for genes encoding ribosomal proteins, there are multiple processed pseudogenes of this gene dispersed through the genome. [provided by RefSeq, Jul 2008] (NCBI Entrez Gene Database, 6194)
Link: https://ncbi.nlm.nih.gov/gene/6194

Increased expression (249):
TIMM9, CDCP1, TMEM158, TFPI2, ADO, IL13RA2, GNAS, PLTP, MMP12, TFF1, MMP1, PRKACB, PTGER4, GOLGA8A, MXRA5, ODC1, PLA2G2A, FHL2, TRIB2, RELB, AREG, SOD2, EDNRA, KLF4, GPNMB,
SPRY2, KARS1, GTF3A, SEMA3C, SLC6A8, RETREG1, MOXD1, MMP7, CHRDL1, DKK3, SFRP1, IRS1, PROM1, NT5E, FLRT3, CSGALNACT1, ESF1, TGM2, ZNF91, SOX9, CAMK2N1, GALC, CXCL13, PRELID3B, PLN,
IRS2, NCAM1, CCL18, BIRC2, RARRES1, IFRD1, OLFM4, SOX11, R3HDM4, EIF5, SPON2, ATP2B1, AOX1, DLK1, CCDC47, UTP18, LRPPRC, ARMCX1, NOC3L, CTPS1, NLGN4X, APPBP2, ARHGAP6, COL15A1, THAP11,
ZMAT3, MEN1, MRPL3, ITM2A, TIPRL, NCK2, HSD11B1, FEZ1, FAM216A, ADAMDEC1, PDZRN3, RND3, TNFRSF10B, PHYH, LAMC1, APBA2, JAM2, CCDC86, MMP3, RUBCNL, IFT57, GALNT12, KYAT3, CNIH3, PPIE,
CHGB, DIMT1, MRPS28, ZYX, EGR2, EHBP1, ENC1, VAMP4, RPP38, ATF1, ADSL, GALNT7, INTS6, ZNF354A, TMX4, PER2, STK39, RPP40, NELL1, MKKS, PRMT1, MID1, ZFP36L1, ROCK2, CCT6B,
WDR3, NAA15, PYGL, RAD23B, PLCB1, ANKRD28, NXT1, TRIM8, FJX1, HDHD5, MYL6B, G0S2, TLK2, RRS1, STARD13, TTC19, TPSAB1, CHN2, GEM, EXT1, TSPAN8, ZFP36L2, ACP3, HOXB13, CLCA1,
BBOF1, ASAP2, TERF2, CPB1, BCL7B, RIOX2, PRKCA, MED13L, ARHGEF3, PKIG, EMX2, PUS7, PRNP, TRAF5, OPTN, SPPL2B, CCND2, MAP7, PDE10A, SATB2, FTH1, NPY, HK2, RNF138, TXNL4B,
FNTA, PNMA8A, CLGN, IGFBP4, SMURF2, NGLY1, PTRH2, LGALS3, VWA8, HDAC9, ZNF593, PTPRO, ZNF185, ORC5, DNAJC12, CYTL1, MS4A4A, RRP12, DKC1, SAMD4A, AXL, UPF3A, CERK, HIVEP2, UFM1,
NME1, BACH2, FAS, RNASEH2B, TSEN2, AP1S2, EFHC2, CTSS, PCGF2, AKAP8, NRCAM, RGS17, GSDME, CBFA2T3, HSD17B10, ATP5MJ, WASF1, ULK2, SUCLG2, PLBD1, PCSK1, RLIG1, OSR2, CDK8, DRAP1,
FEM1B, HDAC4, MARCHF3, HEXB, RNF144A, EPHA4, ZPR1, EIF2S3, AHR, DENR, IPO5, UBA2, PNO1, METTL5, WTAP, SLC26A3, SYCP2, GUCY1A1, KCND3, ZBTB18, SAP18, TGFBRAP1, TSC22D1, SOCS2

Decreased expression (249):
PHGDH GAPDH KIF20A SLPI EMP2 INSIG1 PIR SLC7A11 ASPM XBP1 HERPUD1 DHCR24 HMGCS1 HSPA1A DDIT4 KIF14 ASS1 SCGB1D2 RPS6 TMT1A CCNA2 AQP3 PCLAF RHOB BAG3
UCHL1 KCNJ15 DSP CYP4B1 HSPB8 SCD GLRX SQLE SCGB2A2 FOLR1 TTK CSTA SPP1 BIRC5 TMEM45A GOLT1B PSAT1 SPINK5 HSPA6 STMN1 SDC2 TK1 HSPA5 VTCN1 COL11A1
SCGB2A1 TXN CHAC1 S100A9 VCP CCNB2 RBPMS MSMO1 EVL CFI MCM5 RAPGEF5 MICB C4BPA EIF4EBP1 TUBB4B TUBB2A SLAMF7 DLGAP5 CCN2 PLK1 CENPF ATAD2 TALDO1 CST6
KRT14 ARHGDIB SELENOP DCK MAL CLIC3 TUBB3 S100A12 NUSAP1 OLR1 KDELR3 SMCO4 TECR HMMR SPC25 CENPE BEX1 BBOX1 NHERF1 LTBP2 RBM47 AMDHD2 CRABP2 MELK KRT15
TUBB6 MKI67 ADGRG2 ADD3 PLAAT3 PIK3R4 S100A7 DNAJA1 BRD8 CYP1B1 C1GALT1 CYB5A ARL6IP1 CLEC5A CTNNA1 HMGB3 ELL2 HACD3 TNFSF13B SPAG5 SERPINB2 CEP55 NEIL3 ATP6V1C1 CRLF1
EMC2 CCNE2 LMNB1 MATN2 HBP1 KRT1 TMEM97 OLFML3 TFPI EFHD1 HMGB2 CSTB APOBEC3B TTR GLIPR1 MTHFD2 FADS1 GAL ASPH AZIN1 GLB1 MALL PCK2 KRT5 LY6D
OAZ1 DEPDC1 SDF2L1 RRM2 AOPEP IDI1 FNDC3B BCAT1 CIT FDFT1 VAMP1 NDC80 RPL13A ITIH2 NQO2 CDK1 PLS3 KLK11 MGP GCLM MYCBP CD59 PSRC1 EFEMP1 ADAM10
PBK KIF11 PERP MDFIC RPA3 BST2 CLIC4 CDKN2C TMEM41B RCBTB2 SLC33A1 CDCA3 POLE2 HSPA2 SSR1 TMPO SLC38A10 KIF23 SASH1 UBE2C OGA SLURP1 CASP7 ALB TLR4
TCEAL9 HOXB2 SEC61B RAD51AP1 AFF1 RPL11 GSTA1 PRC1 HSPA8 H2AX RBM14 SPRR2B H1-10 KANK1 CBS CPT1A EAF2 IKBKE HMGN3 CKS2 MSN FKBP11 ENPP4 CDK5RAP2 TMEM14A
CSRP1 ASF1B CCDC28A HSP90B1 GLDC NAT1 BDH2 ELOVL6 EIF1AY H2AZ1 CLC JMJD6 DMTF1 BHMT FASTKD5 KYNU HMOX1 ADIPOR2 PTTG1 NQO1 ANP32E MLLT11 DCTN6 NEDD9
